Organism: Homo sapiens
Source: Enrichr library LINCS L1000 Chem Pert
Set type: genes differentially expressed after treatment with a drug or compound
Resource: https://clue.io/

Up-regulated or higher (44):
ADH5, AKAP9, AMT, AMZ2, ARHGAP33, ARHGAP35, ARRB2, BCKDK, BCL10, C5, CA5BP1, CACNA1I, CAT, CCL18, CDHR1, CDKN2A, CLOCK, CNTN1, CORIN, CRY2, CTF1, DDX19A, DICER1, DOCK6, EN1,
ERLIN1, FPR3, GABRB3, HCG4, HMBS, HNRNPA3, JUN, MNAT1, NAXD, NOTCH1, PCLAF, PTK2B, RBM15B, SNHG20, SYNGR3, TFDP1, TLCD3A, TMEM258, XK

Down-regulated or lower (32):
- NPM1 (nucleophosmin 1)
- CDH17 (cadherin 17)
- EVPL (envoplakin)
- ERLIN1 (ER lipid raft associated 1)
- C6orf62 (chromosome 6 open reading frame 62)
- BIRC3 (baculoviral IAP repeat containing 3)
- FERMT2 (FERM domain containing kindlin 2)
- ASAP2 (ArfGAP with SH3 domain, ankyrin repeat and PH domain 2)
- CYP1A2 (cytochrome P450 family 1 subfamily A member 2)
- ABI2 (abl interactor 2)
- NR3C1 (nuclear receptor subfamily 3 group C member 1)
- SYNRG (synergin gamma)
- FEZ2 (fasciculation and elongation protein zeta 2)
- IDUA (alpha-L-iduronidase)
- YRDC (yrdC N6-threonylcarbamoyltransferase domain containing)
- FMO5 (flavin containing dimethylaniline monoxygenase 5)
- JAM2 (junctional adhesion molecule 2)
- DPYSL4 (dihydropyrimidinase like 4)
- BCL7A (BAF chromatin remodeling complex subunit BCL7A)
- ALOX5AP (arachidonate 5-lipoxygenase activating protein)
- EAF2 (ELL associated factor 2)
- QTGAL (queuosine-tRNA galactosyltransferase)
- ADGRE5 (adhesion G protein-coupled receptor E5)
- PDIA6 (protein disulfide isomerase family A member 6)
- INPP5B (inositol polyphosphate-5-phosphatase B)
- CNOT6 (CCR4-NOT transcription complex subunit 6)
- SHTN1 (shootin 1)
- IGFBP2 (insulin like growth factor binding protein 2)
- NR3C2 (nuclear receptor subfamily 3 group C member 2)
- BBS7 (Bardet-Biedl syndrome 7)
- ADAMTS8 (ADAM metallopeptidase with thrombospondin type 1 motif 8)
- APOBEC3A (apolipoprotein B mRNA editing enzyme catalytic subunit 3A)

Gene set: CPC002 VCAP 6H-capsazepine-10.0
